Organism: Homo sapiens
Source: Harmonizome dataset LINCS L1000 CMAP CRISPR Knockout Consensus Signatures
Set type: gene perturbation
Association: gene-gene associations by differential expression of gene A following perturbation of gene B
Measurement: gene expression by L1000 assay

Increased expression (250):
XIC, EIF5, IFI27, ATP6V1D, S100A10, FIS1, CYP4B1, EIF2S3, ADIRF, LSM5, LTB, ANXA1, MICAL2, CEACAM7, NUDT4, ISG15, ALDH5A1, ASS1, UCHL1, LBH, MAL, LRRFIP1, MXI1, ADO, AKAP8,
NMRK1, CXCL13, NPIPB3, SMC1A, CEMIP, SERINC5, SLC30A1, AHCY, CLDND1, ABCG2, ROBO1, C1orf54, SPRR3, TFPI2, CXCL8, PPCS, MARCKS, GOLT1B, NVL, BIRC3, MIR22HG, SEMA5A, CST1, C6orf62, ATOX1,
CAST, PALLD, SLC6A14, COG7, CSTA, RGS4, FBXL12, THBS1, LRRN3, LTBP2, FYB1, LAMC2, ARL4A, KDM6A, MYO1B, FGA, NELL2, MRPS33, MXRA5, KCNJ16, ERGIC2, ANXA2P2, RTCA, MRPL33, HSPD1,
CRABP1, CD3D, RARRES2, NR4A2, SELL, ACOT7, CD93, PHLDA1, TXN, IL7R, CCL17, MS4A12, MRPL19, EGR2, BEX1, ZC3HAV1, CD1B, CCR7, CLCA4, TMEM87A, RPL36AL, STEAP1, CCT2, SPOCK2, MT1F,
HSPA6, MT1H, ENTPD1, PPFIBP2, VTI1B, IRS2, KRT13, FZD6, MTIF2, CD8A, ISG20, RGCC, SERTAD2, CA4, AZIN1, LAMP3, CPOX, NUAK1, MT1X, BZW1, RNF11, DAZAP2, LEFTY1, UBB, THBD,
POSTN, RNF125, GPRC5A, CMPK1, PCTP, ZFAND1, FAXDC2, DAXX, PODXL, ATG14, LPXN, SNAP25, CTTN, UQCRB, DDIT3, CHN1, VSNL1, ATF3, APOLD1, CSRP2, LY6D, MARF1, CNOT4, SMYD2, CDC42,
RBM34, RREB1, CHMP1B, ATIC, AKIRIN1, ACTA2, STK17A, AHNAK, NLRP2, DCLRE1C, CNIH4, LPAR6, PABPC3, SPRED2, SYT1, ZNF281, DCTN4, UBE2H, GTF2H2B, H2AZ2, BPGM, SLCO2A1, ZNF44, ELOC, TFF1,
LXN, WDR45, SLC35A3, GDE1, GSPT2, RLN1, TRAPPC2, ZNF195, ARPC3, DKK1, NAP1L1, HSP90AA1, ZNF652, RXYLT1, CD1C, GUK1, MT2A, IMPA1, SPINK1, RPS17, INHBA, CCL22, PTN, ICOS, TOMM20,
SNCG, AKAP12, TIGAR, RPL26L1, PEX2, GZMK, TEK, ADRA2A, RIOK3, AIM2, CCL5, XPOT, PEBP1, TAX1BP1, EIF1AX, CYTIP, CEP15, ESR1, PFDN4, ID3, RBM47, DEFB1, RNF14, UBFD1, TFRC,
PRPF4, HSPA1A, IL1R2, USP15, RAP1B, CDH1, UBE2E3, EIF3M, RPS27L, EPB42, HSPE1, ABHD5, UQCRH, STK10, ANXA2, RNF128, RRAS2, WARS1, HACD2, RCAN1, SNHG32, HEY1, COPS5, C9orf78, KRT81

Decreased expression (248):
RPS4Y1, SSBP2, MAP7, HS2ST1, KDM5D, PMP22, LTF, EIF1AY, AKR1C3, DLK1, KANK1, GRIA2, S100A8, SOX9, KAZN, MEIS2, RBPMS, SELENOP, DAPK1, IDH2, DNAJA3, ARPP19, WASF1, BMI1, RTN2,
RNASE1, AGAP1, CHI3L1, IMPA2, PHACTR2, TSPAN12, RAPSN, H1-0, PSD3, PKM, REEP1, ACADVL, AURKB, PTPRD, SPAG6, CD163, RRAGA, IGLL1, NRCAM, GNA11, BCAT2, MMP7, CXCL1, PAX6, BASP1,
H1-2, EHD2, TLE4, SCRG1, PPL, MACROD1, TDO2, AKR1B10, PDLIM3, CYFIP1, C1QB, VSIG4, ALDH3A2, PBX1, TMEM158, G6PD, PTP4A3, ACTN4, IFITM2, SNRNP70, NR2F1, KANK2, PLXNB2, MS4A4A, YKT6,
SPRY1, TGFB1, ZSCAN18, SMTN, MTCL1, TPD52L1, DHCR7, TMEM47, NPY, PLD3, FBXO11, SYNM, GPM6A, DGKZ, KRT23, H1-10, PROCR, AKR1C1, VCAM1, C1R, COLEC12, MMRN1, GAS1, SERPING1, MGAM,
FASN, PRG2, SLC25A11, NUCB1, TBC1D16, JUP, LRIG1, DES, IFITM3, ALDH1A1, CNR1, PPP2R1A, GBP1, HLA-C, RNF167, RAB40B, TBC1D9B, MAP3K5, DDX3Y, VTCN1, APOD, BNIP3, CXCL3, SLC29A1, KIAA0930,
CRLF1, PLA2G2A, SRC, MYO5C, ST18, CYP1B1, FAM30A, SMYD3, CP, LRBA, MN1, CCL8, MPRIP, PLCB3, SERPINE2, MANSC1, TRIM28, IGFBP1, TIMM22, AKR7A2, NOVA1, KCNS3, LUC7L3, CLUH, PCNA,
NSMF, GPR88, BIN1, CHST15, CAMKK2, EREG, RERE, TIMM17B, SORBS2, PIK3R1, PRUNE2, SRPX, COMT, ANKRD27, ADAMDEC1, SAP30, PFN1, SNX7, KHDRBS3, HMGN5, CRIP2, LSS, ZNF512B, KIF13B, EPYC,
ENPEP, SLC4A2, ABCA2, GDI1, PLTP, SLIT2, TMSB15A, SERPINB5, CLEC2B, SPINK2, GNB5, HOPX, KIF11, GBE1, DCLK1, PROM1, THOC6, CDR2L, FOXM1, CILP, SCGB1D2, MAGED1, DACH1, FJX1, ALDH3A1,
SLC3A1, LAPTM5, KCNMB1, CREB1, KLHL41, TK1, SHOX2, VNN1, TPSAB1, GSTM3, PDGFRA, PRPF8, USP9Y, CDC25B, NISCH, NELFB, KIF15, EIF4H, TUBB4B, CALR, AKR1C2, SREBF2, AMD1, TPH1, DVL1,
CD320, RPA1, GPSM2, APPBP2, DAB2, CENPB, REV3L, BTBD3, TUBG1, ITGB4, S100A9, PDZRN3, LMNB2, P4HTM, AMH, NXN, GJA1, KIF16B, DNM1, EFNB2, RAF1, CDK2AP1, NPM3

Set: CYRIA
CYFIP related Rac1 interactor A (NCBI Entrez Gene Database, 81553)
Link: https://ncbi.nlm.nih.gov/gene/81553
